Organism: Homo sapiens
Source: Harmonizome dataset LINCS L1000 CMAP Signatures of Differentially Expressed Genes for Small Molecules
Set type: small molecule perturbation
Association: gene-small molecule associations by differential expression of gene following small molecule perturbation
Measurement: gene expression by L1000 assay

Increased expression (122):
- AKR1C2 (aldo-keto reductase family 1 member C2)
- DNAJB9 (DnaJ heat shock protein family (Hsp40) member B9)
- CLC (Charcot-Leyden crystal galectin)
- PSAP (prosaposin)
- IER5 (immediate early response 5)
- H2BC12 (H2B clustered histone 12)
- TXNL4B (thioredoxin like 4B)
- SEL1L3 (SEL1L family member 3)
- FTH1 (ferritin heavy chain 1)
- NOTCH1 (notch receptor 1)
- SERPINH1 (serpin family H member 1)
- NUP58 (nucleoporin 58)
- ELANE (elastase, neutrophil expressed)
- LARP6 (La ribonucleoprotein 6, translational regulator)
- PMAIP1 (phorbol-12-myristate-13-acetate-induced protein 1)
- CD163 (CD163 molecule)
- NAMPT (nicotinamide phosphoribosyltransferase)
- UCHL1 (ubiquitin C-terminal hydrolase L1)
- ABCB1 (ATP binding cassette subfamily B member 1)
- BTG3 (BTG anti-proliferation factor 3)
- ABHD4 (abhydrolase domain containing 4, N-acyl phospholipase B)
- GCH1 (GTP cyclohydrolase 1)
- ZFP36 (ZFP36 zinc finger CCCH-type)
- MAN1A1 (mannosidase alpha class 1A member 1)
- H2BC7 (H2B clustered histone 7)
- H2BC6 (H2B clustered histone 6)
- HERPUD1 (homocysteine inducible ER protein with ubiquitin like domain 1)
- HBB (hemoglobin subunit beta)
- CDKN1A (cyclin dependent kinase inhibitor 1A)
- ASNS (asparagine synthetase (glutamine-hydrolyzing))
- RGS2 (regulator of G protein signaling 2)
- HSPA5 (heat shock protein family A (Hsp70) member 5)
- DNAJB1 (DnaJ heat shock protein family (Hsp40) member B1)
- TXNRD1 (thioredoxin reductase 1)
- H2BC9 (H2B clustered histone 9)
- GLRX (glutaredoxin)
- HMOX1 (heme oxygenase 1)
- BAG3 (BAG cochaperone 3)
- RAPGEF5 (Rap guanine nucleotide exchange factor 5)
- S100A9 (S100 calcium binding protein A9)
- CTH (cystathionine gamma-lyase)
- ECM1 (extracellular matrix protein 1)
- HSPA4L (heat shock protein family A (Hsp70) member 4 like)
- DDIT3 (DNA damage inducible transcript 3)
- COCH (cochlin)
- TDP2 (tyrosyl-DNA phosphodiesterase 2)
- CLU (clusterin)
- HSPA13 (heat shock protein family A (Hsp70) member 13)
- AKR1C1 (aldo-keto reductase family 1 member C1)
- STK38L (serine/threonine kinase 38 like)
- PPP1R15A (protein phosphatase 1 regulatory subunit 15A)
- SOD2 (superoxide dismutase 2)
- CHI3L2 (chitinase 3 like 2)
- MEG3 (maternally expressed 3)
- TRIB3 (tribbles pseudokinase 3)
- ARHGEF2 (Rho/Rac guanine nucleotide exchange factor 2)
- HBD (hemoglobin subunit delta)
- H2BC5 (H2B clustered histone 5)
- RUBCNL (rubicon like autophagy enhancer)
- HSPH1 (heat shock protein family H (Hsp110) member 1)
- TSPAN7 (tetraspanin 7)
- IFRD1 (interferon related developmental regulator 1)
- H1-2 (H1.2 linker histone, cluster member)
- SUCO (SUN domain containing ossification factor)
- ODC1 (ornithine decarboxylase 1)
- SLC7A11 (solute carrier family 7 member 11)
- LTF (lactotransferrin)
- CD99 (CD99 molecule (Xg blood group))
- GCLM (glutamate-cysteine ligase modifier subunit)
- CXCL10 (C-X-C motif chemokine ligand 10)
- S100A8 (S100 calcium binding protein A8)
- CPT1A (carnitine palmitoyltransferase 1A)
- CDC42BPA (CDC42 binding protein kinase alpha)
- SAT1 (spermidine/spermine N1-acetyltransferase 1)
- TUFT1 (tuftelin 1)
- MAP7 (microtubule associated protein 7)
- DNAJA1 (DnaJ heat shock protein family (Hsp40) member A1)
- PRG2 (proteoglycan 2, pro eosinophil major basic protein)
- GADD45A (growth arrest and DNA damage inducible alpha)
- WIF1 (Wnt inhibitory factor 1)
- EPHX1 (epoxide hydrolase 1)
- MEST (mesoderm specific transcript)
- HSPA6 (heat shock protein family A (Hsp70) member 6)
- UGDH (UDP-glucose 6-dehydrogenase)
- SLC30A1 (solute carrier family 30 member 1)
- SQSTM1 (sequestosome 1)
- HTATIP2 (HIV-1 Tat interactive protein 2)
- OSER1 (oxidative stress responsive serine rich 1)
- DNAJB4 (DnaJ heat shock protein family (Hsp40) member B4)
- BLVRB (biliverdin reductase B)
- SRGN (serglycin)
- PAPSS2 (3'-phosphoadenosine 5'-phosphosulfate synthase 2)
- NCOA3 (nuclear receptor coactivator 3)
- ME1 (malic enzyme 1)
- KCNJ2 (potassium inwardly rectifying channel subfamily J member 2)
- GARS1 (glycyl-tRNA synthetase 1)
- GJA1 (gap junction protein alpha 1)
- MUC5B (mucin 5B, oligomeric mucus/gel-forming)
- H2BC12L (H2B clustered histone 12 like)
- MPO (myeloperoxidase)
- ATF3 (activating transcription factor 3)
- 1060P11.3
- CHAC1 (ChaC glutathione specific gamma-glutamylcyclotransferase 1)
- CA2 (carbonic anhydrase 2)
- TMEFF1 (transmembrane protein with EGF like and two follistatin like domains 1)
- RGCC (regulator of cell cycle)
- CHI3L1 (chitinase 3 like 1)
- XBP1 (X-box binding protein 1)
- BSDC1 (BSD domain containing 1)
- MAP1LC3B (microtubule associated protein 1 light chain 3 beta)
- NUPR1 (nuclear protein 1, transcriptional regulator)
- H2AC6 (H2A clustered histone 6)
- S100P (S100 calcium binding protein P)
- HSPA1A (heat shock protein family A (Hsp70) member 1A)
- KIF1A (kinesin family member 1A)
- DNAJB6 (DnaJ heat shock protein family (Hsp40) member B6)
- ALOX5AP (arachidonate 5-lipoxygenase activating protein)
- JUND (JunD proto-oncogene, AP-1 transcription factor subunit)
- CD55 (CD55 molecule (Cromer blood group))
- IL32 (interleukin 32)
- CTSL (cathepsin L)
- TPP1 (tripeptidyl peptidase 1)

Decreased expression (93):
- OBSL1 (obscurin like cytoskeletal adaptor 1)
- AURKA (aurora kinase A)
- KIF23 (kinesin family member 23)
- TGFBR2 (transforming growth factor beta receptor 2)
- IGFBP4 (insulin like growth factor binding protein 4)
- IGFBP3 (insulin like growth factor binding protein 3)
- CRIP2 (cysteine rich protein 2)
- LGALS3BP (galectin 3 binding protein)
- SRPX (sushi repeat containing protein X-linked)
- TGFA (transforming growth factor alpha)
- MAGEA12 (MAGE family member A12)
- CD24 (CD24 molecule)
- MIA (MIA SH3 domain containing)
- SORL1 (sortilin related receptor 1)
- SPARC (secreted protein acidic and cysteine rich)
- APOLD1 (apolipoprotein L domain containing 1)
- RASA1 (RAS p21 protein activator 1)
- NES (nestin)
- FARP1 (FERM, ARH/RhoGEF and pleckstrin domain protein 1)
- NREP (neuronal regeneration related protein)
- CCNF (cyclin F)
- SOX11 (SRY-box transcription factor 11)
- SPTBN1 (spectrin beta, non-erythrocytic 1)
- DARS1 (aspartyl-tRNA synthetase 1)
- MRPL12 (mitochondrial ribosomal protein L12)
- KRT18 (keratin 18)
- TM4SF1 (transmembrane 4 L six family member 1)
- PFN2 (profilin 2)
- ACP6 (acid phosphatase 6, lysophosphatidic)
- GNG11 (G protein subunit gamma 11)
- KRT7 (keratin 7)
- MAGEA6 (MAGE family member A6)
- MYOF (myoferlin)
- AREG (amphiregulin)
- KIF20A (kinesin family member 20A)
- S100A2 (S100 calcium binding protein A2)
- NFIB (nuclear factor I B)
- TFAP2B (transcription factor AP-2 beta)
- TPM1 (tropomyosin 1)
- CENPA (centromere protein A)
- RRS1 (regulator of ribosome synthesis 1)
- TNC (tenascin C)
- ITGA6 (integrin subunit alpha 6)
- MOK (MOK protein kinase)
- DLGAP5 (DLG associated protein 5)
- PEBP1 (phosphatidylethanolamine binding protein 1)
- ALCAM (activated leukocyte cell adhesion molecule)
- ADGRE5 (adhesion G protein-coupled receptor E5)
- CEP55 (centrosomal protein 55)
- HMGA2 (high mobility group AT-hook 2)
- KANK1 (KN motif and ankyrin repeat domains 1)
- SERPINA3 (serpin family A member 3)
- HES1 (hes family bHLH transcription factor 1)
- ERBB3 (erb-b2 receptor tyrosine kinase 3)
- DCBLD2 (discoidin, CUB and LCCL domain containing 2)
- NRN1 (neuritin 1)
- FGFBP1 (fibroblast growth factor binding protein 1)
- UPK1B (uroplakin 1B)
- DUSP4 (dual specificity phosphatase 4)
- ALDH1A3 (aldehyde dehydrogenase 1 family member A3)
- CDCA3 (cell division cycle associated 3)
- IER3 (immediate early response 3)
- IL1RN (interleukin 1 receptor antagonist)
- DUOX2 (dual oxidase 2)
- IGFBP7 (insulin like growth factor binding protein 7)
- TNFRSF21 (TNF receptor superfamily member 21)
- TMEM223 (transmembrane protein 223)
- ENO2 (enolase 2)
- SMAD3 (SMAD family member 3)
- MCAM (melanoma cell adhesion molecule)
- FAM13A (family with sequence similarity 13 member A)
- LAMB1 (laminin subunit beta 1)
- PLK1 (polo like kinase 1)
- TACSTD2 (tumor associated calcium signal transducer 2)
- TPM2 (tropomyosin 2)
- UBE2E3 (ubiquitin conjugating enzyme E2 E3)
- CCND1 (cyclin D1)
- IGF1R (insulin like growth factor 1 receptor)
- TFF1 (trefoil factor 1)
- ELK3 (ETS transcription factor ELK3)
- GPRC5A (G protein-coupled receptor class C group 5 member A)
- SFRP1 (secreted frizzled related protein 1)
- INPP4B (inositol polyphosphate-4-phosphatase type II B)
- BST2 (bone marrow stromal cell antigen 2)
- IGF2BP3 (insulin like growth factor 2 mRNA binding protein 3)
- TSEN2 (tRNA splicing endonuclease subunit 2)
- MAGEA3 (MAGE family member A3)
- FST (follistatin)
- IRS1 (insulin receptor substrate 1)
- PPARG (peroxisome proliferator activated receptor gamma)
- CD59 (CD59 molecule (CD59 blood group))
- PRSS23 (serine protease 23)
- PLAT (plasminogen activator, tissue type)

Gene list: BRD-A81282034_-666_A375_6.0_h_10.0_um
